Organism: Homo sapiens
Source: Harmonizome dataset LINCS L1000 CMAP Chemical Perturbation Consensus Signatures
Set type: small molecule perturbation
Association: gene-small molecule associations by differential expression of gene following small molecule perturbation
Measurement: gene expression by L1000 assay

Increased expression (1):
- MALT1 (MALT1 paracaspase)

Decreased expression (2):
- MT2A (metallothionein 2A)
- CDIP1 (cell death inducing p53 target 1)

Gene set: clodronic-acid
